Organism: Homo sapiens
Source: Harmonizome dataset LINCS L1000 CMAP Chemical Perturbation Consensus Signatures
Set type: small molecule perturbation
Association: gene-small molecule associations by differential expression of gene following small molecule perturbation
Measurement: gene expression by L1000 assay

Increased expression (179):
PIK3R3, GLA, ABHD18, ARG2, MEOX1, SLC61A1, PNP, CA8, RRAGC, RPS18, WDR19, GAREM1, TGFBR3, PSME3IP1, ZNF423, AKIRIN1, ZNF222, SLC35E3, PDCD4, FBXL14, SLC44A1, BRD8, CLCN5, RNFT2, VEZT,
PDCL, CTSK, PIK3C3, COL14A1, PTN, ZNF267, CNOT2, ZNF200, BCL9, ZNF430, ALG13, BTN2A2, TGFB3, RECQL, GOLGB1, OLFM4, TRIM38, BRAF, BCAS1, TXLNA, THUMPD1, ING3, MFAP1, EPM2A, DNAJC16,
TBC1D15, FEM1C, ELF5, ASAH1, ZNF652, HOXC6, TMF1, FNTA, RAI2, LEMD3, CLN8, EOLA2, NANS, ZNF426, OLAH, PLAG1, HIBCH, PNLIPRP1, WBP1L, CCN4, CDH22, ZNF124, MMP9, RAB5B, YPEL1,
NAT1, BEX1, PIP4K2C, UGT8, AIFM1, IP6K2, FKBP14, PNLIP, GOLPH3L, EFCAB11, HOXC4, NR1H3, BMP2K, TMEM135, FAM186A, NME5, DDX43, ZNF484, ZCCHC10, DNM3, POLR2J4, GGNBP2, SYNRG, RAB29, SPP1,
SIGLEC15, CPA1, ZBTB39, TIAM2, ATG16L1, HOXC10, GINS3, MMP16, ZFYVE26, DRC9, TRMT2B, PEX12, PRDM4, CCT6B, ZNF212, GAS1, CCDC186, PRSS16, RPS10, ACKR1, FAM174B, IST1, RBM48, PLAGL2, SFRP4,
FDFT1, MARCHF3, FAM204A, TNFAIP6, NSMCE4A, SLC30A1, MANSC1, PITPNC1, SEC61G, COQ7, WDR37, CCN3, CASP6, IFT74, GPRASP3, SVEP1, ANK2, OMD, RHOQ, LANCL2, MRFAP1L1, MT1M, CHRDL1, AFF2, CTRB2,
PNRC1, ZFP36L2, CSRNP2, MFSD11, GPR85, GPM6B, ZNF394, ERC1, CDK19, PHTF1, SLC67A2, PDGFRL, TAC1, HEXIM1, LRRC49, DHRS2, PPIA, GARRE1, ADIRF, FAM162A, PHGDH, MAN1A1, TERF2, KCNMB4, DNAJC28,
ZKSCAN5, SERINC5, FCF1, BNIP3L

Decreased expression (344):
TSPAN32, FRS3, TACR3, PPP1R14B, HTR1D, TAF1C, MRPL12, GFRA4, LILRB1, FGR, SERBP1, ZNRF4, GLRA2, EFNA2, DGKQ, P2RY2, CTNNA3, STX10, BMP15, ADISSP, ANP32E, GAS8-AS1, GJB4, SOX21, COL4A1,
GPR173, COL4A2, SPMAP2, KCNS1, HTR3B, CBX2, SUPT20H, CD1B, TUBB6, RAB3D, KCNC4, PPP1R13L, GABBR2, CD302, NME1, FGF22, FUT7, CHRM5, PYY2, PLEK2, CD1D, SERPINE1, CLIC3, CYP3A43, ALDH3A1,
PIDD1, PFKFB1, PRAMEF11, OBSCN, OVOL2, SLC17A4, HTR1B, CD33, PHKG1, RPIA, DENND1C, TP73, CALCR, GADD45A, EDA2R, ATF6B, ANAPC1, HRAS, RAD23A, KISS1, TRMT1, KRT81, PRB1, CHRM2, FOXE3,
ARFRP1, SMARCA5, AKT2, ALPP, PMPCA, SOX14, TSPO2, BFSP2, AP1M2, BOP1, GJD2, RPL5, FSTL3, DNASE1L2, PPIL6, CASR, GRIN1, ALLC, HROB, TNNI3K, EHMT1, KLK10, EMX1, UCN, PRKACA,
PSORS1C1, NTN1, FAM120A, ADAM20, CLDN9, RXFP3, ATAD3A, MAPRE3, C6orf15, ESD, ODF1, KLF15, ABCB11, SPAG8, PTPA, CFHR5, OR1A2, ZBTB7B, CBLC, MYO15B, CLUH, APOL5, TBC1D22A, GSK3A, GRIK4,
ESRRA, TRIM46, LLGL1, NEK3, TMEM259, KCNQ1, HSD3B1, TOLLIP, PEA15, FOXN1, ARTN, NEUROG2, PRDM9, EHBP1L1, MTDH, PBX3, RPS6KA4, RAC3, TPM1, CRYBG2, CCL1, SPANXD, HLCS, MTNR1A, RNF208,
ZPR1, LINC00652, CD1A, GRK2, PAICS, CPSF1, GNRH2, SRY, CLN6, PSD4, IL13, PLEKHG6, TMSB10, TFDP3, GRM2, NUDT3, CCT5, BAAT, ZBTB32, CHRNA4, MBD3, CD1E, PCDHGA3, SLC2A4RG, FLNA,
CCL23, ITPRID2, ABCA4, ADAM19, ITPR2, CC2D1A, SLC25A15, GRID2, POTEKP, CA6, OR1F2P, DUS1L, ARHGDIA, INPPL1, POU5F1P3, JPH2, HCRTR1, NDST1, DAPK2, PRDM8, HGH1, CYP11A1, PTPRJ, BMP10, SRM,
SLC25A42, PPDPF, MAP3K19, PDE6G, GSTM1, FAAP100, EPS8L2, TGFB1, GCNT4, BPY2, PROP1, POU3F3, GNB2, HDAC2, MAST1, GLRA1, ONECUT2, ERN1, ZFP36L1, SAMD4B, SLC25A6, ACTB, MAP3K10, B3GAT3, SET,
KRT76, TRPM6, NSMF, YWHAZ, EFCC1, CACNA1E, NEDD4, PAX7, GJB3, HSF1, RHOD, PRPF19, RRP7A, BCAS4, NPBWR2, ARMC6, CAPN10, SIT1, LRFN4, KSR1, MYH7B, OTOF, TG, CYP2D7, MGAT4B,
CDHR1, MUSK, DLEC1, MRPL23, CNBP, POU5F1B, AANAT, TCP11L1, MOS, ART4, GAST, CNPY3, BET1L, GRIN2D, PRMT1, NCR2, MRC2, ZNF324B, PON3, GANAB, RRP9, GPR31, SH2D3A, TMED9, RDH16,
IGFBP3, LCT, HMGA1, CDA, PCYT2, PYY, OR10C1, SCN10A, HKDC1, MTA2, TOP6BL, CATSPERZ, RUSC2, HNRNPUL2, CR2, RNPEPL1, TECTA, DTX2, CHRNA3, HSPD1, BAK1, BAX, DCPS, PRB3, ZC3H13,
ATP2A1, NOC2L, CACNA1F, FMO3, EXOSC5, DDX51, DISC1, DVL1, DHX34, C1orf35, GFRA3, PRB4, CHRND, TEF, SYNGR3, PON1, PSG6, EIF4H, RXRA, SMU1, UPB1, HNRNPC, PLXNB2, RBCK1, EHBP1,
ACTN3, RPL3, GRIA1, PSG5, ZIM2, NEUROD4, GSTM2, CNTFR, HOXB1, RAB11B, RPS6KA6, VPS53, DAGLA, HR, PUS1, RAB25, PLEC, PEX6, OR1D2

Set: BRD-K43364707
